Organism: Mus musculus (genes given as human orthologs)
Source: Harmonizome dataset RummaGEO Gene Perturbation Signatures
Set type: gene perturbation
Association: gene-gene perturbation associations by differential expression of genes across RNA-seq samples from NCBI GEO
Measurement: gene expression by RNA-seq

Increased expression (202):
RPL8, EIF3F, SLC25A30, RPS8, SLC29A2, CORO2A, ZNF771, MIF, PLP2, CD96, IMPDH2, CTSC, ANKRD50, MITF, TMBIM1, DNAJB2, G3BP1, MYC, FAM3C, GPR18, CCT4, FAM81A, GABRE, NKG7, PPM1J,
CCR7, CRAT, LCLAT1, LSM2, UST, GUCY1B1, GUCY1A1, NFKBID, USE1, GSN, ARMC6, SHMT2, RACK1, MRPL24, ST14, HERPUD1, DAPL1, FEM1A, RPL7, SPACA9, TNFRSF9, PLAC8, RPL6, UCK2, NUCLEOLIN,
CTLA4, TRPM1, TMEM158, CLTA, S100A4, RPS3, RPL13, RPL10, SLC44A2, TNFRSF4, CD6, DDB1, MYO1E, EEF1A1, P4HB, ZFAND2B, RPL35, CALR, RPL11, RPS6, RPS7, HDAC6, CD3E, RPLP0, CLIC4,
BACH2, PHB2, HSPD1, EEF1D, EVI5, FXYD5, RPL22, RPL4, CD83, NOX1, PTMS, NRN1, RASSF4, G0S2, NRGN, SMARCB1, EIF5A, PELP1, FOXP4, EMP3, LAG3, RHBDF1, BEGAIN, SEMA6D, RPS11,
EEF2, DPT, CYBA, RPL10A, SCRN2, NEFH, SPIN4, KLHDC2, NAA50, TNFSF4, TMEM243, QDPR, PGLS, KLF2, ITGB1, CTHRC1, GADD45GIP1, CCT3, EIF3G, COX7A2L, RPL36, MAF1, ADK, ID3, RGS16,
TPRG1L, FOXP1, IL4R, ZAP70, IGFBP4, APEX1, TAGLN2, LMNTD2, IMPA2, RPL18A, TRPC3, CD5, IGFBP7, ATP5F1B, ATP8A2, IL10, OPN3, RPL13A, HSPE1, ITGA4, RPL7A, PTPN6, SCGN, RPL14, GLIPR2,
CYC1, CTSW, UBASH3B, ALG3, ZNF318, PA2G4, HLA-DOB, ANXA6, SARAF, ITM2A, RPS13, ORAI1, RPL29, PTP4A3, RPL18, PRDX5, NFIL3, RPS6KA1, RRAD, RPS9, HVCN1, MAT2A, RPS5, YIF1A, CD200,
MEF2D, RPL3, RPL9, REEP5, LRATD1, ANXA2, NOB1, SRM, TRIM28, CAPG, ATP5F1D, C1QBP, RPS15, EFHD2, NPM1, ABTB1, MTHFD1, LRRC4, PTPRS, CHCHD10, MAN1A1, RUNX3, COMTD1, NIP7, SELL,
NFKB2, YPEL3

Decreased expression (109):
SLC16A5 ACVR1C TOX2 IL6ST RFLNB RNASE4 SIT1 P2RX7 CDKL3 MRGPRE SH3TC1 BIN2 SYTL3 AP3S1 CDH6 AXIN2 ADAM19 B4GALNT2 SEPTIN5 DCK HSDL1 E2F8 STK39 LAMP1 ANG
DTX1 SCN11A LBR IL21 LY86 DESI2 DDI2 ANGPTL2 DENND2D TOR2A PKP3 FKBP5 STON2 NR2F2 AFP MMP19 IKZF3 ITGA7 KPNA2 ENDOD1 KCNMB1 ARMC2 NSG2 RAB20 DSTN
RIPK3 ZNF354C PTRH1 IKZF2 ARPC1B GPR35 RGCC ABTB2 KLF7 SMAD3 P3H2 KCNJ10 IL17RB SLC20A1 LRIG3 RYR3 TIGIT CCNB2 TUBG1 BAIAP3 NTRK3 CD27 WDR38 CDKN2C CNN2
CALM1 PHYHIPL DPP4 IFNAR2 RBMX2 FDPS PRAG1 RAMP2 CTSB TTC28 GLIPR1 CPEB1 TMEM121 ATP6V1D LAT NTF4 GNG2 IRF7 ALPK2 SNRNP48 CXCR5 NR1H3 OR6F1 S100A11 MOBP
DNASE1L3 NAV2 RNF149 OSGIN1 LCA5L PELI1 SNAP29 ST8SIA1 BCL6

Gene set: GSE220287_2_v_1_mef2d_mouse
control tfh bio rep stimulation np ova immunization cell subset pd1+cxcr5+ empty rv otii tcrtg cd4 cells vs mef2d rv non tfh bio rep overexpression stimulation np ova immunization cell subset pd1 cxcr5 otii tcrtg cd4 cells (RummaGEO, )
Study: GSE220287
Link: https://rummageo.com/term-search?q=GSE220287
